CPC010 VCAP 6H-BRD-U86222656-10.0
Homo sapiens, Enrichr library LINCS L1000 Chem Pert

Set type: genes differentially expressed after treatment with a drug or compound
Resource: https://clue.io/

Up-regulated or higher (67):
ABCD3, ABL1, ADCY2, ADH5, AK2, APOE, ARHGAP28, BATF, BSPRY, CA12, CACYBP, CAPZA2, CBFA2T2, CDHR1, CDK16, CEP72, CHRDL1, COL1A1, CORO1A, CRTC3, CYLD, DICER1, DSG2, DTL, ERLIN1,
FOXC2, GABRB3, GHR, GNB5, GPR107, GRN, HFE, HNF4G, HOMER2, HSP90B1, HSPH1, IGHM, KLHL21, LAP3, MELK, NAXD, NOTCH1, NPEPL1, OGDH, PKLR, POU5F1P4, PPP1CC, PTK2B, PTMA, PTPN21,
PTPN22, RBM15B, REEP4, RFX1, RGS9, RNGTT, RPA1, RREB1, SMYD3, SOX11, SPAG7, TAF4, TGM2, TLCD3A, ZNF586, ZNF783, ZNHIT2

Down-regulated or lower (22):
- BAD (BCL2 associated agonist of cell death)
- CSH1 (chorionic somatomammotropin hormone 1)
- ID2 (inhibitor of DNA binding 2)
- LYRM1 (LYR motif containing 1)
- BLOC1S1 (biogenesis of lysosomal organelles complex 1 subunit 1)
- BMP3 (bone morphogenetic protein 3)
- PLS1 (plastin 1)
- COPB2 (coat protein complex I subunit beta 2)
- ABCC6 (ATP binding cassette subfamily C member 6)
- TMCO1 (transmembrane and coiled-coil domains 1)
- PLCB3 (phospholipase C beta 3)
- BLNK (B cell linker)
- AHCYL2 (adenosylhomocysteinase like 2)
- CCNC (cyclin C)
- AGRN (agrin)
- NRF1 (nuclear respiratory factor 1)
- HESX1 (HESX homeobox 1)
- CRYZ (crystallin zeta)
- CCDC144A (coiled-coil domain containing 144A)
- FAM120A (family with sequence similarity 120 member A)
- ZNF451 (zinc finger protein 451)
- SMNDC1 (survival motor neuron domain containing 1)
